CPC004 HA1E 6H-gr 113808-10.0
Homo sapiens, Enrichr library LINCS L1000 Chem Pert

Set type: genes differentially expressed after treatment with a drug or compound
Resource: https://clue.io/

Up-regulated or higher (55):
AOX1, CTSE, TAPBPL, ARFGAP1, NCR1, SYNRG, SIGLEC8, CDH3, SPICE1, TIMP3, CYP1A2, IQCH, CEBPB, SLC11A2, AARS1, ARID4B, IGF1R, CTRB2, PPP2R5A, PPP2R5D, MPP3, ULK2, KAZN, ZNHIT2, PTMA,
TBC1D1, IPPK, ZXDC, XRCC4, CNPY3, ABCA1, ARHGAP33, ACTB, ACHE, OLFML2B, INTS9, CNDP2, ZNF79, KCNJ12, ZNF783, IFT81, ITGA10, SPATA6, KRT4, INO80B, CALY, ZNHIT6, CCKAR, OSBPL7, IGF2BP2,
ITGA4, IL16, HMBS, MSX1, CRBN

Down-regulated or lower (34):
RFC5 LGALS14 CD7 GPALPP1 DPY19L2P2 DHRS2 BHMT2 SLC14A2 AGXT WDR26 DDX19A DMWD CACNG4 AAK1 GULP1 ARHGEF18 B4GALT7 HEBP2 ADSL ADSS2 KDR PRB1 KNOP1 IPO7 ATP2B1
NALF2 CALCB CPS1-IT1 ADRB2 H3C11 COCH ADCK2 ADAMTS9 ATG12
